# Pasireotide (acetate)_A-172

Organism: Homo sapiens
Source: Harmonizome dataset Tahoe Therapeutics Tahoe 100M Perturbation Atlas
Set type: drug perturbation
Association: gene-drug perturbation associations by differential expression of gene following drug perturbation
Measurement: gene expression by RNA-seq

Pasireotide (acetate) perturbation in A-172 cell line (Tahoe Therapeutics)

Increased expression (100):
AKAP12, SERPINE1, TPM3, DST, ASPH, HSP90AB1, CENPF, PALM2AKAP2, ABL2, MAP1B, CDH13, HDAC9, BHLHE40, TRIO, AHNAK, GOLGA4, ANKRD11, RPS6, MYH9, GOLGB1, DSPP, VIM, PBX3, PTPN14, MACF1,
CALR, MKI67, EIF3A, MSN, ABCA1, SPTAN1, COL4A1, HSP90AA1, HNRNPA2B1, PRRC2C, GBE1, SON, ADAM9, PPP1R15A, NUCKS1, RRBP1, MT2A, HSP90B1, KCNQ5, SMC4, PLAT, EZR, NFE2L1, P4HB, MCL1,
DNAJC5, PKM, HSPA9, HIVEP2, RND3, BCL2L1, LRRFIP1, ALCAM, FN1, PRKAG2, DOCK5, MDM2, YBX1, ETS1, B2M, NCOR2, TIMP2, SFTPA2, KPNA4, KCNMA1, IFIT2, EEF1A1, PABPC1, ANKRD1, ERBIN,
EGFR, COL5A1, SPTBN1, HERC4, RRM2, KIF5B, ITPRID2, PFN1, TMSB10, MT1X, IGFN1, NPM1, TLE4, GARS1, LAMC1, PEA15, TMF1, PDLIM5, VEGFC, JUN, ITGA2, VCL, POTEF, HS3ST3A1, BRD2

Decreased expression (100):
LOX FBN1 THBS2 DLG1 SPARC LOXL2 GAPDH ERRFI1 HSPA5 COL1A2 SCD FNDC3B DCBLD2 GPC6 COL3A1 STC1 IGFBP3 S100A6 ABI3BP SBF2 ZBTB20 AUTS2 SERPINE2 SEMA5A SUCNR1
COL8A1 IRF2BP2 DPYSL3 ELL2 TMOD1 SOD2 AKT3 PSD3 SLC22A23 SP3 CTSB SQSTM1 NFKBIZ PGK1 ATP13A3 COL5A2 SLC25A37 LDHA SH3BP5 ARL15 P4HA1 RPS24 SLC5A3 MTSS1 HLA-E
VDAC1 TRAM2 SLC38A1 KDM3A MAP3K2 HIP1 ANKRD10 BACE2 SSBP2 ARL4C P4HA2 UBC FTH1 TRIM56 ARF1 WTAP ERO1A KIFAP3 ARL6IP1 EPAS1 TANC2 CACNA2D3 MPZL1 S100A4 ITGB1
AFF3 NAMPT ZC3HAV1 SEMA4B ABI1 PARP14 LRRC49 C1GALT1 HOXD10 USP34 DHRSX FAM114A1 EIF1 RNF19A DENND5A SH3BP2 AFAP1 GNS SOX9 PPP3CC FRMD5 CFLAR LOC112694756 UBE2O NPEPPS
